Gene set: BRD-K47087435
Species: Homo sapiens
Database: Harmonizome dataset LINCS L1000 CMAP Chemical Perturbation Consensus Signatures
Set type: small molecule perturbation
Association: gene-small molecule associations by differential expression of gene following small molecule perturbation
Measurement: gene expression by L1000 assay

Increased expression (266):
LIMS3 PGRMC1 MBTD1 SGCE TWIST1 NPY6RP SCIN GPR15 HAUS7 AK5 PHC3 FRMD4A ACSM1 KLHL28 LCE2B PCBD1 PEG10 PROCR ZNF440 CTSC OGFOD3 NAP1L1 MRPL12 GOLM1 MAGED2
OPRPN HSD17B7 DSC1 GDF10 ABI3BP TNFRSF8 DEPDC1B HFE MFSD11 TMEM50A LGALS13 PRPS2 RALGPS2 CTSL GRPR TOX ORMDL2 GHR PPARD ITPR2 IL37 DYM CDSN CNIH4 MAB21L1
HPSE2 NOAZFP LAMC3 EBNA1BP2 PSG1 VEZT EFCC1 LPAR1 CRABP2 LAGE3 MTUS1 OAS3 IL20RA ABL2 SLC12A7 TUSC3 ZNF573 NME6 ZNF14 MMP27 MCUR1 CHSY1 CCNJL INSL6 SIX1
OSBPL1A CHODL HOXB7 ACVRL1 PRSS12 DOCK10 ZNF652 EGLN3 CTDSPL PMVK FKTN ZNF44 SLC35F6 PXMP2 NME1 GDF11 FAABTP HSD3B1 POLR1B LIMS1 ARL15 FAR2 ZBTB24 YTHDC2 TRPM8
RAB40B EMID1 GOLGA2P5 PIEZO2 PPEF1 ADAMTS3 ZNF701 ZFHX4 GRM6 PDCD6 CHRNB4 PON2 ZFP30 KRT2 LIMCH1 BTBD18 CCZ1B CHRNA6 POM121L2 TREX2 CBR3 DDX10 OAS1 CD55 DPP4
CSN3 CD34 ANGEL2 ZNF205-AS1 NPIPB3 FAM50A PLCB1 GDNF TCHH NPPC ENOPH1 SMIM14 SP100 FMR1 PPCS SDHA PCSK6 GNG12 EXPH5 ATP5MC2 MINDY3 ALG13 ACKR4 TRADD SH2D3C
FAM174B LRRC37A3 DRAM1 REL NDUFA2 MTUS2 CNDP2 F2RL2 CST6 F2RL3 POPDC3 PNMT ARHGEF3 SCN10A HSPA12A CDKN2A QTGAL VPS53 VBP1 CYP2U1 PSG4 PDZD2 SNX29 TRIM5 RAPGEF5
GNL3L PTBP2 CST5 PAFAH2 C1orf50 IER5 ABCA3 NUP43 SNCG SPINK5 P3H4 FGF20 PEX3 TAF1D ENTPD5 TMEM165 GFRA1 SPRY1 ATXN1 DAB2 MRPS16 DBF4B PRKG1 MGMT KCNK7
MRE11 NCALD NPY2R ELOVL1 CDC14A IL2RA FAM163A ANK3 INPP5B DHRS7 PLA2G4C PPIP5K2 TSPAN3 TAS2R13 PHAF1 LACTB2 CENPX CLDN8 LAMP2 CRHR2 RBBP7 RPL23AP32 DCPH1 PAGE1 ZP2
DIP2A TPBG FRMPD1 NDNF PLOD3 LINC00588 ERAP1 CACNB2 PDHA1 RB1CC1 ZNF611 TCP10L ACSF2 DNAH2 ZNF706 CEP70 NEDD4L TMCC1 RAB8A STAB1 PSD3 FPGT MRPS15 KRT1 FAM76A
CDCA4 KRTAP2-4 GPR39 PHACTR4 CKS2 L1CAM FMO5 ZNHIT1 GPR20 CRYZ CCR8 ZNF221 ZNF721 PNPO SYNGR2 REPS2

Decreased expression (244):
KRT13, AARS1, CNN1, CAMSAP1, ORM1, IL1RN, RXRA, LMOD1, CDC25A, ZNF106, IRF6, CDK8, RRP1B, ESPL1, CES1, ASH2L, MCM10, THADA, CLTCL1, SRF, SRRM1, CAMK2B, MACROH2A2, NEO1, OLFM4,
DGCR11, MYLK, ST7, MYH11, PBX2P1, AREG, LRRC47, GTF2IRD1, R3HDM1, TNPO2, RRAGA, UNC119B, AGPAT1, CTSB, NUP155, MED20, VSNL1, SIRAL2, SLC22A3, KDM5B, PAX9, TRAPPC9, RAD51, FURIN, BCL2L2,
ILF3, KCNMB1, PKP1, MMP9, ID4, LIMS2, ZC3H13, GRP, UBE4B, CDK12, DNAAF5, PPP1R1A, CTRL, FOXJ2, CRMP1, DHRS1, TSPYL4, CYP2C9, MSL1, RSU1, FOCAD, RPS23, JAG1, THOC1, CYFIP1,
CPAP, MAT1A, KRT24, ARHGAP1, ATXN10, KDM1A, LRP8, TBC1D1, RABGAP1, BLM, MYL10, PRUNE1, RPL7A, BAZ1B, CELP, TATDN2, RNF123, TMPRSS11E, CLSTN1, PDE8B, LY6G6D, MAGEA8, EML3, CTNNBIP1, CELA2B,
MFN2, SF3B2, CASC3, S100A8, BICRAL, PLN, DBF4, INPP5J, CAPN1, ADCY8, POLQ, KRT6A, RPL41, PEX19, CDC37L1, CYP26A1, FPR1, BIK, CACNA1H, NEK4, SAA4, EPHX2, HIC2, PEX5, EREG,
NR0B2, MTARC1, TULP4, PBRM1, LTBP1, ALDH3A2, PLAA, MAPK14, S100P, CTIF, MAD2L1BP, MUC6, IL7R, REG1A, PRRC2B, CPSF1, P4HA2, RABGGTA, S100A9, OBI1, KCNJ6, FAM171A1, JAK2, ALS2CL, RBM14,
HACL2, NCAN, ZDHHC4, SLC14A1, SPRR3, TYRO3, DUOX2, APBA2, RNF8, LRRC15, VPS35L, CTRC, KDM2A, VRK3, FXYD3, H2BC21, NPTN, GPR162, WDHD1, KLC2, VPREB3, TREM1, ZNF646, APOM, MLXIPL,
TP63, CFL1, DENND4B, URB2, SOX2, IGFALS, NUP133, ZNF710, IL4R, ACTL6B, USP47, GLUL, S100A12, LTF, DLGAP1, TAGLN3, PALB2, MAPK6, ALAS2, RPL21, SNPH, GPR183, RCL1, HERC1, BEX3,
EPHA2, GFOD3P, NCAPH, ESRP2, RAG1, SLC6A16, SPRR1B, HSD17B6, CERK, MAP2K1, SMARCD1, RESF1, TM9SF2, DEDD, GBP1, POLDIP3, GCN1, TMEM158, PRKAR2A, CYRIA, BAG6, CSTA, DYNC1I1, KANK1, RECQL4,
PSME3, XRCC6, PIAS2, ARHGAP17, MMP12, NAA50, ERLIN2, UBAC1, DHPS, WTAP, SPHK2, NRSN2, TYW1, SLC25A15, ADAMTS7, NUDT1, CPA3, ADGRA3, OTUB1
